Organism: Homo sapiens
Source: Harmonizome dataset Tahoe Therapeutics Tahoe 100M Perturbation Atlas
Set type: drug perturbation
Association: gene-drug perturbation associations by differential expression of gene following drug perturbation
Measurement: gene expression by RNA-seq

Increased expression (100):
- MMP12 (matrix metallopeptidase 12)
- ANXA1 (annexin A1)
- VMP1 (vacuole membrane protein 1)
- AREG (amphiregulin)
- SLC2A3 (solute carrier family 2 member 3)
- CLDN1 (claudin 1)
- TFPI (tissue factor pathway inhibitor)
- EHBP1 (EH domain binding protein 1)
- STARD4 (StAR related lipid transfer domain containing 4)
- ERRFI1 (ERBB receptor feedback inhibitor 1)
- FBXO11 (F-box protein 11)
- DPYD (dihydropyrimidine dehydrogenase)
- SEMA3A (semaphorin 3A)
- HERC4 (HECT and RLD domain containing E3 ubiquitin protein ligase 4)
- GJA1 (gap junction protein alpha 1)
- ZBTB20 (zinc finger and BTB domain containing 20)
- HDAC9 (histone deacetylase 9)
- RAB1A (RAB1A, member RAS oncogene family)
- KIF5B (kinesin family member 5B)
- P4HA1 (prolyl 4-hydroxylase subunit alpha 1)
- EEF2 (eukaryotic translation elongation factor 2)
- RAB10 (RAB10, member RAS oncogene family)
- KLF6 (KLF transcription factor 6)
- BIRC3 (baculoviral IAP repeat containing 3)
- SERINC1 (serine incorporator 1)
- ASH1L (ASH1 like histone lysine methyltransferase)
- TMEM41B (transmembrane protein 41B)
- JMJD1C (jumonji domain containing 1C)
- LMO7 (LIM domain 7)
- EDN1 (endothelin 1)
- CUBN (cubilin)
- ADIPOR2 (adiponectin receptor 2)
- ANKRD17 (ankyrin repeat domain 17)
- USP34 (ubiquitin specific peptidase 34)
- PCDH7 (protocadherin 7)
- ERBB4 (erb-b2 receptor tyrosine kinase 4)
- PGK1 (phosphoglycerate kinase 1)
- RABGAP1L (RAB GTPase activating protein 1 like)
- HSP90AB1 (heat shock protein 90 alpha family class B member 1)
- UBE2K (ubiquitin conjugating enzyme E2 K)
- ARFGEF3 (ARFGEF family member 3)
- KCNQ5 (potassium voltage-gated channel subfamily Q member 5)
- PRKCI (protein kinase C iota)
- ASXL1 (ASXL transcriptional regulator 1)
- PJA2 (praja ring finger ubiquitin ligase 2)
- TSNAX (translin associated factor X)
- RPS3 (ribosomal protein S3)
- PPP4R3B (protein phosphatase 4 regulatory subunit 3B)
- RSL1D1 (ribosomal L1 domain containing 1)
- KDM5A (lysine demethylase 5A)
- MBD5 (methyl-CpG binding domain protein 5)
- SBNO1 (strawberry notch homolog 1)
- SEC24B (SEC24 homolog B, COPII component)
- KLHL24 (kelch like family member 24)
- ZNF638 (zinc finger protein 638)
- CSMD1 (CUB and Sushi multiple domains 1)
- NBEAL1 (neurobeachin like 1)
- PHF21A (PHD finger protein 21A)
- SERPINB2 (serpin family B member 2)
- EIF4G3 (eukaryotic translation initiation factor 4 gamma 3)
- KDM2A (lysine demethylase 2A)
- SBF2 (SET binding factor 2)
- BIRC2 (baculoviral IAP repeat containing 2)
- XRN1 (5'-3' exoribonuclease 1)
- CEP95 (centrosomal protein 95)
- MYO1D (myosin ID)
- USP53 (ubiquitin specific peptidase 53)
- SEC31A (SEC31 homolog A, COPII component)
- CCNI (cyclin I)
- USP14 (ubiquitin specific peptidase 14)
- TRMT112 (tRNA methyltransferase activator subunit 11-2)
- RAPGEF6 (Rap guanine nucleotide exchange factor 6)
- PARM1 (prostate androgen-regulated mucin-like protein 1)
- YES1 (YES proto-oncogene 1, Src family tyrosine kinase)
- NSUN6 (NOP2/Sun RNA methyltransferase 6)
- SPTBN1 (spectrin beta, non-erythrocytic 1)
- TAF15 (TATA-box binding protein associated factor 15)
- PDK4 (pyruvate dehydrogenase kinase 4)
- PRKRIP1 (PRKR interacting protein 1)
- TTC27 (tetratricopeptide repeat domain 27)
- GSK3B (glycogen synthase kinase 3 beta)
- ZBTB35 (zinc finger and BTB domain containing 35)
- ARIH1 (ariadne RBR E3 ubiquitin protein ligase 1)
- FEZ2 (fasciculation and elongation protein zeta 2)
- IGF2BP2 (insulin like growth factor 2 mRNA binding protein 2)
- CLTC (clathrin heavy chain)
- HM13 (histocompatibility minor 13)
- SNCA (synuclein alpha)
- LRCH3 (leucine rich repeats and calponin homology domain containing 3)
- TRIO (trio Rho guanine nucleotide exchange factor)
- PPP2R2A (protein phosphatase 2 regulatory subunit Balpha)
- ATRN (attractin)
- MPG (N-methylpurine DNA glycosylase)
- AKAP12 (A-kinase anchoring protein 12)
- RNMT (RNA guanine-7 methyltransferase)
- CSGALNACT1 (chondroitin sulfate N-acetylgalactosaminyltransferase 1)
- KPNB1 (karyopherin subunit beta 1)
- GRB2 (growth factor receptor bound protein 2)
- MSRB3 (methionine sulfoxide reductase B3)
- CHD8 (chromodomain helicase DNA binding protein 8)

Decreased expression (100):
GAPDH RPL23 SCD TMSB10 RPL12 RPS6 FTL YBX1 ERO1A NLGN1 PTMA TPI1 RPL35A HSP90AA1 RPLP0 RPS19 HNRNPA2B1 RPL26 TUBA1B POTEF RRM2 PHLDA1 RPS12 LDHB RPL9
FTH1 HMGA1 VIM RPLP1 RPS8 NDUFV2 GCG PCBP2 ATP5F1B RPL19 EIF4G1 ATAD2 MYL12B ATP5F1E FNDC3B RPL36 PABPC1 SMC4 SP3 HSPA9 TGM2 TENT4A DDX17 RPL28 RPS20
EIF3A HMGB1 CENPF ANXA2 CCND1 RPL7 HNRNPH1 HLA-A CCNL1 RPS15 AXIN2 HNRNPA1 MAP1B RPL37 CDK6 DNAH14 HMGA2 SMYD3 RPL10A EIF5B RPS24 RPLP2 DIAPH3 PDE8A EIF4G2
FAT1 PPDPF DKK1 ATP2A2 ROBO2 ANKRD11 SLC38A1 RPS23 RPL3 NAP1L1 C1QBP RPL4 LDHA PSMA7 MATR3 TRA2B CNRIP1 GLO1 CDH12 AP3S1 PSMD14 YAP1 VPS72 S100A11 H1-0

Gene set: Dexamethasone_A-427
Dexamethasone perturbation in A-427 cell line (Tahoe Therapeutics)
